# PBX3 OE SMMC7721 HUMAN GSE71261 RNASEQ DOWN

Organism: Homo sapiens
Source: ChEA3 benchmark signatures
Content: genes that go down after a single transcription factor is knocked out, knocked down or overexpressed (GEO study)

Genes (468):
STAT6, SGK1, NPC1, IRF9, TRIM5, AKR1B1, IFIT2, SRSF2, MIDN, GNB1, ABCC3, PIEZO1, FSTL1, TEAD1, YWHAZ, MVP, PRSS23, ITGB4, SERPINB1, TMSB10, EIF4G1, OAS3, SLC27A2, ANXA2, MYL12B,
PTMA, COL12A1, LDHA, TMEM245, CHPF2, TAF7, VAV2, DDX39B, SNRNP200, MT-ND4, RAB31, C1S, MX1, STAT1, EIF5A, SLC7A11, DDX60L, MT-CO3, CLU, FLNB, KRT80, B2M, PPA1, EBNA1BP2, GNAS,
MT-CO1, MT-ND1, DDX21, TMTC1, EIF4A1, COL7A1, SMAD2, PDIA3, ISG15, HERC5, LAPTM4A, WARS1, SLC39A8, IER3, SLC6A6, CSNK1E, OAS1, ACTN1, MT-ATP8, DHX9, FMR1, TRIM22, SIK1, TLN1, TGOLN2,
NUP188, OAS2, VMP1, HUWE1, MSN, OASL, IFI27, TBX3, MYL12A, ATP13A1, ATP1B1, BST2, COL4A2, APLP2, PSME1, IFI35, NUCLEOLIN, DDX60, XBP1P1, HNRNPC, GANAB, MTRNR2L1, PARP9, EIF4A2, SCARB2,
ETS2, GPC1, EID1, ITGA1, IGF2R, HSP90AB1, RND3, CYP21A2, SAMD9, MT-ND5, CFB, COTL1, MOV10, ECE1, MYC, SURF4, NONO, ADCY8, MT-ND3, GALNT2, FBN1, MACROH2A1, IGFBP7, HSPA8, APOL1,
ITGB1, LPCAT1, IFIT5, SRPRA, GDF15, EGFR, C1R, RBM39, TSC22D1, DNAJA1, TRIM21, CTPS1, ARHGEF4, GRAMD1B, TUBA1B, SSR1, ANTXR1, S100P, NPRL3, BMP1, PARP12, OAZ1, TNFRSF10B, LY6K, SLC16A6,
HNRNPAB, SLC16A3, CD46, NIBAN2, GNG11, BMP6, MAN1B1, IFITM3, ACTN4, ERCC6, HLA-E, ATP13A3, RHOF, NCOA7, H1-0, UPF1, HSP90B1, HSPA4, TNFAIP2, PRRC2C, VAPA, RPL41, PPM1G, CRTAP, S100A11,
HNRNPU, SEPTIN9, LGALS3BP, RNASE1, B4GALT1, PHLDB2, TOP1, TRIP12, UBE2L6, KRT7, SRSF3, NRP1, TMEM259, AGRN, SAMHD1, RBCK1, ITGA3, SHC1, ATP2A2, UBE2H, TMSB4X, NOMO1, QSOX2, BSG, STOM,
PICALM, TRIM14, SLC25A37, TNS4, GBP3, PTP4A1, ANKRD52, ZC3H7B, ASPH, PLSCR1, HSP90AA1, TRANK1, BRD2, YWHAB, PA2G4, STEAP4, TLE5, PCDH1, PTPRF, LAP3, MYL6, RIMKLB, INTS1, STAT3, HEXIM1,
IFIT3, TRIM38, PRPF8, SP100, IGF1R, SMOC1, EIF3C, TCOF1, MT-ND2, GABRE, LYPD3, RPN1, GRINA, MYOF, HLA-B, ID1, DDX24, ADCY6, CALR, ITGA2, TRIM25, HLA-A, CCT5, PLEC, LMF2,
PLCD3, UBA1, SEPTIN6, STX16, DDX5, JUNB, HM13, PML, PSMB7, MT-ATP6, FLOT1, MST1R, AQP3, RAN, MX2, NFAT5, CNBP, ILF3, APOL6, RAB27B, OGT, CSPG4, H3-3B, ITPRIP, TIMP2,
POLR2A, PSCA, TRIM69, NQO1, COLGALT1, CSRP1, FOSL2, PSMA6, USP18, NOMO2, SECTM1, ZC3HAV1, CD55, UHMK1, MCAM, SEMA3B, SLFN5, KIFC3, IFIT1, MAT2A, FAM120A, ABL1, FAM107B, NUP50, SMAD6,
PTGES, CCND1, HYOU1, TPM4, HSPA5, THSD4, P4HB, MCL1, ADAR, IRAK1, KRT18, PLAUR, DMD, FLNA, DHX58, IPO7, NOP2, HSPA9, BASP1, MPRIP, TPM3, RRBP1, ZNFX1, CLDN1, DNMT1,
IRF7, LRP10, NT5C2, CFL1, ACTB, GRN, CD68, MLLT1, TPRA1, TRIM26, SRGN, CANX, BCAP31, C4BPA, SRRM2, SLC3A2, EIF2S2, HEG1, LAMC1, MT-ND6, UBR4, RNF213, POLDIP2, HELZ2, SAMD9L,
IFI44L, SPINK6, EFEMP1, ANXA1, B4GALT5, MTRNR2L8, ANKFY1, CCPG1, INPPL1, HIF1A, NLRC5, EPHA2, MTRNR2L12, NOP56, ACSL3, ACADVL, TXNDC5, MET, OSBP2, SOD2, BAG1, HACD3, PARP10, DYNC1H1, SQSTM1,
XRCC5, DHRS2, CEMIP, TCIRG1, DSP, BMP2, BCL2L1, HDLBP, RPN2, LARP1, DNPEP, ZNF207, KRT8, GPRC5A, ASS1, DOCK5, PPIB, CHMP5, PERP, PARP14, PDIA4, SLC25A16, DTX3L, ITPR3, LMO7,
NUP210, OGFR, SLC20A1, PKM, CYB5B, CCT7, IFITM1, KYNU, SLC30A1, MFSD12, TUBB4B, DIAPH1, TGFBI, HLA-C, MT-CYB, PPIA, BZW1, IFIH1, PRKDC, MTATP6P1, IFI6, TFPI2, RIGI, LAMA5, PSMD2,
MT2A, PTGS1, PNPT1, MFAP5, RPL35, STAT2, TUBB2A, BAZ2A, SLC7A5, CERS2, PRRC2B, APP, H2AC6, FBN2, C3, MT-CO2, VTN, TNFAIP1, CLIC1, CAVIN1, OSMR, NPPC, SERPINE2, SHISA5, NNMT,
ID3, IFI44, SEC61A1, PCNX3, ABCD1, ITGB5, CXCR4, EWSR1, ADARB1, NAP1L4, MT-ND4L, CTSB, SPOCK1, IER2, NFE2L1, ACTG1, HERC6, EPAS1
